Organism: Homo sapiens
Source: Harmonizome dataset CM4AI KOLF21J CRISPRi Gene Perturbation Atlas
Set type: gene perturbation
Association: gene-gene perturbation associations by differential expression of gene A following perturbation of gene B
Measurement: gene expression by RNA-seq

Increased expression (189):
FRMD7, PPBP, NXPH3, FGL1, PON1, DDN, TM4SF20, LMO1, DAPP1, KNG1, GPR55, P2RY2, ENPP6, CD6, PDE6A, MYO7B, SLC6A4, CARD18, SLC5A7, MTTP, NPSR1, C6orf58, C9orf152, LCN12, CD68,
S100A9, IL2RA, BMP5, AIPL1, MYL5, ABCG5, TRPV6, SIGLEC7, ASB12, SLC30A2, ADH1A, CCDC85A, HCRTR2, ARSF, RFPL2, LOC105378220, LIPJ, OR9H1, ROPN1B, CCER2, ACER1, TCERG1L, DNAAF1, BATF3, FCMR,
TSPAN1, ROPN1L, ZNF726, ANKRD42-DT, CIMAP1B, C19orf85, SMIM45, CPLANE2, CALHM5, TMEM271, MYOCOS, ATP4B, F5, GATA4, NPNT, UROC1, SLC22A25, MAG, CHRD, ITK, TRIM63, DEFB1, PGC, RNF113B, UGT2A1,
ARL8B, DLK2, NPIPB8, PABPC1L2A, FMR1NB, VCX3B, CCR8, PCDHA8, CHRNA10, OMG, EMX2, IL21R, PSKH2, POU2AF1, IL40, DHH, CER1, KLK14, SCML4, CYSLTR1, EBF2, FNDC9, CT55, KCNA6, TNR,
BAHCC1, SYNE3, HHLA2, IGF2, KLK3, ZC3H11D, EDC3, SLC25A34, GPR149, OPTC, IL26, LAMB3, ADAM12, CXorf49C, NCR3, GPR62, CHIT1, SPEF1, ITGB7, ITGB3, TF, CLEC9A, VAV1, DLX3, BTG4,
RORC, PLGLB1, RNF224, KCNJ15, ABRA, SGCG, AOC1, CHRDL2, RAB7B, IL33, FOXP3, C4BPA, TEX35, EMCN, CACNG3, RNF222, ANKRD30A, SLC10A6, ZMYND10, ACSM5, APOA5, DNAJC22, TMIGD2, PITX3, MS4A12,
KIAA1755, ELF4, ENKUR, CTSD, GJB7, FAM110D, BMP8A, CRYZL2P-SEC16B, PAG1, HAUS6, PPP3CC, DRICH1, GAS1, RBM22, C3orf62, RCC1, TEX11, MSANTD3, DOCK3, SNTA1, MYH9, GSTO2, CSK, CAND1, CPD,
ABCD3, TGIF2, MRPL55, TANGO2, ANKRD42, RCBTB2, ZSCAN26, ARHGEF7, ZNF460, RNF212, SCML2, HSPG2, PRRC2B, PAXIP1

Decreased expression (92):
PTGR2, SMOC1, C6orf52, MAN2A2, RENBP, SCART1, TAX1BP1, PFKFB2, RHOA, GRIN3A, ATG5, CCDC92, HLA-DQB1, APOBEC2, LINC02560, ZFHX3, PITPNM3, TM6SF2, HPS6, IFITM10, LTBP2, MYO7A, ZNF99, PCDHGA11, ATP1A4,
PJA2, KCNE3, KCNE1, RFPL3, RS1, DNAJC5G, MS4A15, LSM7, CYP3A43, CH25H, DYDC1, TSLP, INHA, ADAM8, SLC11A1, RAB35, ART1, DUSP9, MAP1LC3C, MISP3, CCDC121, C17orf107, CCR3, TRPM5, COPS4,
ACOXL, GPR183, SPTBN4, NEMF, MIA3, THOC7, APBA2, CHCHD5, LAMA3, TAS2R30, RCCD1, LIMA1, TUBG1, SPMIP4, RSBN1L, TPST2, PTPN3, RASGRP4, IDI1, GPR156, NEK7, UPF3B, SIVA1, B4GALNT3, GPR160,
CLCC1, RBFA, PTMS, CA10, OR3A2, ZNF511, RPL35A, MAST3, BMPER, PCDHB5, ELAC2, CD36, MYH2, UBN2, CCDC196, GDF15, GLRA2

Gene set: MMP19
matrix metallopeptidase 19. This gene encodes a member of a family of proteins that are involved in the breakdown of extracellular matrix in normal physiological processes, such as embryonic development, reproduction, and tissue remodeling, as well as in disease processes, such as arthritis and metastasis. The encoded protein is secreted as an inactive proprotein, which is activated upon cleavage by extracellular proteases. Alternative splicing results in multiple transcript variants for this gene. [provided by RefSeq, Jan 2013] (NCBI Entrez Gene Database, 4327)
